BRD-K08325710_1-(4-(5-(furan-2-yl)-2-phenylpyrazolo[1,5-a]pyrimidin-7-yl)piperazin-1-yl)ethanone KUC105786N_HEPG2_6.0_h_10.0_um
Homo sapiens, Harmonizome dataset LINCS L1000 CMAP Signatures of Differentially Expressed Genes for Small Molecules

Set type: small molecule perturbation
Association: gene-small molecule associations by differential expression of gene following small molecule perturbation
Measurement: gene expression by L1000 assay

Increased expression (42):
- STC2 (stanniocalcin 2)
- RDX (radixin)
- AKR1C1 (aldo-keto reductase family 1 member C1)
- AKR1C2 (aldo-keto reductase family 1 member C2)
- DDIT4 (DNA damage inducible transcript 4)
- MAGI2 (membrane associated guanylate kinase, WW and PDZ domain containing 2)
- ADM (adrenomedullin)
- TENT5A (terminal nucleotidyltransferase 5A)
- 1060P11.3
- MAP7 (microtubule associated protein 7)
- RND3 (Rho family GTPase 3)
- ABHD4 (abhydrolase domain containing 4, N-acyl phospholipase B)
- TPD52L1 (TPD52 like 1)
- CHI3L1 (chitinase 3 like 1)
- DNAJB1 (DnaJ heat shock protein family (Hsp40) member B1)
- GUSBP3 (GUSB pseudogene 3)
- AKR1C3 (aldo-keto reductase family 1 member C3)
- IGHD (immunoglobulin heavy constant delta)
- PRDX2 (peroxiredoxin 2)
- ASNS (asparagine synthetase (glutamine-hydrolyzing))
- S100A8 (S100 calcium binding protein A8)
- VSIG4 (V-set and immunoglobulin domain containing 4)
- ME1 (malic enzyme 1)
- CRABP1 (cellular retinoic acid binding protein 1)
- TWIST1 (twist family bHLH transcription factor 1)
- HSPA1A (heat shock protein family A (Hsp70) member 1A)
- ATP8B1 (ATPase phospholipid transporting 8B1)
- PTN (pleiotrophin)
- BAG3 (BAG cochaperone 3)
- C1QB (complement C1q B chain)
- SRGN (serglycin)
- NTRK2 (neurotrophic receptor tyrosine kinase 2)
- HSPA6 (heat shock protein family A (Hsp70) member 6)
- CD163 (CD163 molecule)
- SFN (stratifin)
- DAB2 (DAB adaptor protein 2)
- DNAJC12 (DnaJ heat shock protein family (Hsp40) member C12)
- MTSS1 (MTSS I-BAR domain containing 1)
- HMOX1 (heme oxygenase 1)
- SERPINA3 (serpin family A member 3)
- ATM (ATM serine/threonine kinase)
- XPO7 (exportin 7)

Decreased expression (35):
IARS2, BMP4, SRC, DMD, PEG3, FN1, OLFM4, CERS6, FGFR4, TSPAN8, PALMD, ALCAM, SVIL, PALLD, SOX9, ABLIM1, HOXC6, MMD, MARCKSL1, REG3A, ENC1, MYRF, SDC2, PKIG, ALDH2,
VSNL1, CANT1, FOLR1, GUCY1B1, SLC5A6, TMEM100, IRF8, NFIB, ANXA3, PECAM1
